# RORC knockdown 96h HA1E

Organism: Homo sapiens
Source: Enrichr library L1000 Kinase and GPCR Perturbations
Set type: genes differentially expressed after knockdown, knockout, mutation or overexpression of the named gene
Resource: https://clue.io/

Up-regulated or higher (300):
A4GALT, ABCB11, ABO, ADAMTS13, ADCK2, ADCY1, ADGRE1, ADGRF1, ADRB3, ADSS2, AFF2, AHCYL2, AIRE, AMOT, ANO1, ANO2, ANP32CP, AP3B2, AP3M2, APOE, APTX, ARHGEF12, ARSD, ASAH1, ASIC2,
ASIP, B9D2, BAHD1, BCL2, BEAN1, BRCA1, BTN2A3P, C2CD3, C2orf68, C5, CACNA1G, CACNA1I, CACNB1, CCDC33, CCDC57, CCDC87, CCHCR1, CDKL2, CDYL, CEACAM6, CEP131, CEP192, CEP290, CES1, CFAP74,
CHRNA1, CHRNE, CHRNG, CINP, CLDN14, CLOCK, CNOT3, CORT, CPSF4, CRYGC, CTAGE1, CUL9, CXCL2, CXXC1, CXXC4, DBP, DCAF13, DCAF15, DDX11, DGCR6L, DIAPH2-AS1, DLGAP2, DNAH2, DOK3, DUOX1,
DUSP21, EEF1A1, EFCC1, EFNB1, EXOC7, EXOSC5, FAM90A1, FANCA, FCHSD2, FGFR2, FKBP8, FLJ11292, FLJ20712, FNDC11, FRAT1, FRS3, GAD2, GCDH, GFRA2, GLB1L, GNAT2, GON4L, GPN2, GPR137, GPX5,
GRIK5, GRK1, GRM8, GSK3A, GTF3C1, H1-1, H3C12, HCRT, HLA-DPA1, HLA-DRB6, HNRNPA1, HOXD10, HTR1A, HTR1F, IAPP, IGKV4-1, IKBKB, IL25, INSR, IQCK, ISG20L2, ITFG2, ITGA9, IVD, KCNA1,
KCNAB3, KCND1, KCNJ14, KCNJ9, KDM4D, KLHL26, KRT37, KRT84, LCMT2, LIMD2, LINC01587, LOC100130331, LOC647070, LPAL2, LRRC3, MADCAM1, MADD, MAPK10, MATN1, MAU2, MBTPS1, MCL1, MCM3AP, MCRS1, MDM2,
MET, METTL25B, MKRN7P, MKS1, MLL4, MMRN2, MOGAT2, MSI1, MTHFR, MVB12B, MZF1, NAA40, NAB2, NBR2, NDUFB2, NEK1, NEURL1, NFATC2IP, NLRP3, NMT1, NPHP4, NPTXR, NPY5R, OPRL1, OR10H3,
OR1F2P, OR2S2, OSBPL10, OSBPL7, OXCT2, PACS1, PAK6, PBX2, PCDHGA8, PCNX2, PCSK6, PDCD6, PDE6D, PIDD1, PLA2G10, PLA2G2E, PLAAT2, POLD1, POU3F1, POU4F2, PPP1R37, PPP2R3B, PPP6R1, PRAMEF12, PRICKLE3,
PRKACG, PRKCQ, PRKRIP1, PRMT8, PRPF31, PRPH2, PRR14L, PRY, PTPRU, RAD17, RAVER2, REM1, RFC1, RFX1, RIBC2, RIPPLY3, RNF40, ROS1, RPL7, SAFB, SARDH, SARS2, SBF1, SDK2, SETDB1,
SHANK1, SHH, SIN3B, SLC18A3, SLC1A4, SLC24A1, SLC34A1, SLC38A10, SLC4A5, SLC68A1, SLC7A2, SLC9A1, SLCO1A2, SNRNP70, SPAG11A, SPG11, SPIDR, SPN, ST7L, STEEP1, SYN3, SYNE2, TAF6L, TAS2R16, TBC1D29P,
TBCD, TBX10, TEX13B, TGS1, THOC1, THPO, THTPA, TMCO6, TMEM14B, TMEM186, TMEM39B, TNFRSF4, TNKS, TRAPPC14, TREH, TRIM26, TRIM5, TRPV4, TRPV5, TSHR, TSPAN9, TSSK2, TTLL5, TUBGCP2, TUBGCP4,
TULP1, TULP2, UBIAD1, USP19, USP5, VAC14, VAMP2, VILL, VPS13B, VPS13D, VPS8, WDR45, XRCC3, XYLB, ZBTB22, ZKSCAN4, ZNF154, ZNF175, ZNF23, ZNF335, ZNF444, ZNF460, ZNF638, ZNF839, ZSCAN12

Down-regulated or lower (300):
LY6G6E, SCGB2A1, MAPKAPK5-AS1, BLTP3B, ASTE1, ZNF197, USP49, FAM76A, KLF8, PHF14, ATP6V0A2, SPTBN4, PCIF1, NOS1, PRKY, DENND4B, RPE65, ATP2B3, CRYGB, BCAP29, HCFC2, TMPRSS6, SLC5A5, RARB, SPRYD7,
CRIP1, CTIF, MEPE, SOX10, AKIRIN2-AS1, CNTNAP2, C10orf88, PHAF1, HUS1, TLK1, THAP11, SPACA1, ENTREP3, GEMIN7, VN1R1, VGLL3, ADPRM, RBMS2, GATC, SLC5A4, NECTIN1, SLC15A1, SNTB2, GUCA1B, CCDC82,
ZNF219, POM121L2, IL26, ZBTB33, MRTFA, RASSF8, ATP6AP1, CSRP1, ZNF143, LBX1, PPARD, RPS4Y1, ATG2B, COPS3, LNPEP, SLC12A4, MPST, TSLIG2, MRPS14, ENOX2, KCNK7, AP4S1, RPL5, DCAF17, CYTH3,
HSF2, MRPS31, FASTKD4, RPS27, SEC22A, NIN, NXN, OAZ3, ERBB2, GPD2, RGR, ARSB, ELK4, CPLX2, QRICH1, RFC2, TEDAR, FAM149B1, CCZ1B, PYCR1, GABRG3, NDUFAF5, PIAS2, VPS33A, DOCK10,
RAX, CFL1, OBP2A, LFNG, F10, KNL1, HRH3, MTMR3, BICRAL, SLC39A9, AKAP5, ITGA5, WARS2, BAZ2A, POTEKP, TOP3A, RIPOR1, ARK2N, FLJ11710, MVK, ARHGEF17, GPR12, GCGR, EMCN, C14ORF56,
BRCA2, RPS27A, PF4V1, AMELX, USP46, PLCB3, ADCY10, NUBP2, CDC73, TLX2, ALOXE3, ZNF234, SLC6A2, CPPED1, MYH9, MOB1A, PDE12, CD81, MSN, RNGTT, PPP3CC, TUB, NENF, FAM216A, FOXO1,
JADE1, WWTR1, SRF, COX10, CEP97, ASMT, EPPK1, PI15, CGGBP1, CASR, ZMYM5, LBR, RPL13P5, MAFK, ANKS1B, IKZF2, TRGV5, JPH2, ALLC, ULBP2, DHTKD1, MAGEB3, KSR1, ERGIC3, OR12D2,
APBA1, H3-4, CAPG, EIF5A2, SLC66A1, FXN, FBXO22, GPR85, FDPS, TMPRSS5, HSD17B3, PRPF39, CCDC144A, MARCHF5, STXBP6, MLLT10, GRAP2, RAF1, GIT2, ANKRD40, NFX1, TNFSF12, RAB7A, MMP19, ZNF771,
IBTK, KLHL7, PPT2, FRK, MLH3, INE1, DRG2, AMELY, CNTN5, SLC25A23, FLT3LG, PGP, AMBRA1, RNF208, VCL, DNAJB12, RIF1, RPL10L, RFX7, AHCTF1, ETV6, TBX6, NCOR1, TRPM8, MAPK14,
CRH, KIAA0040, RAB35, DLX6, PRR14, TADA2A, DOT1L, CBLL1, MTMR1, UBOX5, AGFG2, ZNF710, PICK1, RBL1, SGCD, GSTT2, COQ6, ZNF609, TEAD3, MACROH2A1, ACTN4, NRG2, NCR1, AGFG1, KDM5B,
NUMB, POLR2L, PFDN1, WDR33, LIMD1, TSPAN32, NDST1, PRKAA1, MYCNOS, KRT83, C6orf15, AQP7, SIRT4, OR7E24, WASHC4, LDLR, TAFAZZIN, ADM2, PCNX1, HERC4, CHRD, MBNL1, SEMA7A, ACTR1A, ALDOC,
TREM1, PPM1A, LINC03124, TXNRD2, C5AR2, TRAV8-3, GP6, RXFP3, PPARA, KRTAP2-4, APBB1, FAM3A, ALOX12B, SATB1, CBLB, ZNF613, VEZT, INTS7, SLC30A4, ZNF174, RDH11, PTPN21, HNF1A, MROH9, FGF6
